# BD-48-JW52_10uM

Organism: Homo sapiens
Source: Harmonizome dataset NIBR DRUG-seq U2OS MoA Box Gene Expression Profiles
Set type: drug perturbation
Association: gene-drug perturbation associations by differential expression of gene following drug perturbation
Measurement: gene expression by RNA-seq

Dose=10uM, (R)-6-(4-(Morpholinomethyl)phenyl)-N-(1-phenylethyl)-7H-pyrrolo[2,3-d]pyrimidin-4-amine, Inhibitors of Signal Transduction Pathways;Receptor Tyrosine Kinase Inhibitors targeting EGFR, ERBB2, KDR (Novartis, 10158668)

Increased expression (193):
CST3, NNMT, ID3, SERF2, RPS19, CEBPD, RPL37, C19orf33, PHPT1, MT1E, CDPF1, RPL28, RPL12, RPL19, S100A6, HDAC5, C12orf57, RPLP1, RPS11, TMSB10, IL18, APRT, RPL13A, KRT17, SMIM29,
COX6B1, TRIP6, BAX, ISG15, CSNK2B, RPS15, HCFC1R1, NBEAL1, IL6, SDC4, RPL18A, IGFBP7, RPLP2, LTB, CCL4, RPL15, RPS9, NPC2, SAA2, RPL36, NINJ1, PFDN5, NFKBIA, METRN, RPL35,
TMEM258, IFITM3, MIMS2, RPS10, MRPL13, CRYAB, MZT2B, BBC3, TNNI3, PHLDA3, POLR2L, MS4A15, QTRT1, IL32, NME3, FDXR, CXCL8, RPS27, TMEM219, MZT2A, SSR4, GPX4, TRAF1, LY6E, TIMP1,
RPS18, RELB, CTSL, UBA52, CSRP1, MXD4, RPS7, GDF15, GSN, FAU, TP53I3, RPL27A, GSDMD, UXT, CYGB, NUPR1, INSL4, RPL35A, TNFRSF10B, RPL38, RPL31, TMEM256, TRAF4, RPS3, AVPI1,
PSMB9, SELENOM, RPS26, RHOC, RPS27L, ROMO1, LAMTOR4, STARD10, LRP10, ECH1, GLRX, KRT81, GUK1, F2R, MIEN1, ETHE1, MAP2K3, PSMB8, CIAO2B, DDOST, PTP4A3, TXNRD2, RPL18, COX4I1, MGST3,
RPS15A, RNPEPL1, NDUFA3, CCL3, MAFF, KISS1, TNNI1, MAGED2, GSTP1, RSL24D1, OXA1L, PHC2, FST, HEXA, SMDT1, RPL26, CPNE7, RPS16, KCNF1, RPL23, RACK1, BLVRB, RPS24, RPL37A, BLOC1S1,
GSTZ1, IDH3G, VPS28, WBP1, CITED2, NT5C, ALKBH7, MYL12A, ELOB, C11orf24, NFKBIE, GPR153, COMTD1, SUGCT, GSTK1, CSNK1E, IER3, ITGAM, CD63, DDB2, PTRHD1, RPL29, DLGAP4, EEF1D, RPS28,
S100A4, ZNHIT1, UBB, ETFB, RPS5, CMBL, IL4I1, TMEM229B, ABHD4, SCAND1, RPS21, MFGE8, NR4A1, GRINA, UQCRQ, PLK3, RPL34, RPS27A

Decreased expression (172):
JPT1, COTL1, SRMS, HSP90AB1, MTCH1, EIF3C, EIF4EBP1, ENO1, REXO2, TPI1, DNAJC5, HNRNPAB, PRDX1, LOC112694756, RRM2, PSMD8, PSMD2, UPP1, CHAC1, IPO4, CSE1L, MTHFD2, EIF6, EDARADD, CALB2,
RRP12, ATP6V0C, KPNB1, MTHFD1, EEF1A2, COL1A1, XRCC6, BOP1, PRPF19, CCT7, TK1, DNAJB2, ATXN2, RNPS1, BCCIP, ACO1, RAB34, CYCS, UBE2C, EIF3B, RAN, ADRM1, NBPF1, PTMA, PFDN1,
SLC25A21, BIRC5, CALM2, TFDP1, PLCB3, HNRNPA2B1, EIF3I, SRSF2, SSRP1, NOL12, CEBPG, ELAVL1, DNAJB1, AFG3L2, SNX5, GET4, FKBP4, NOP56, PRR11, DNMT1, FASN, HSP90AA1, NCAPH2, DENR, TXNDC5,
GLS2, SRSF3, BOLA2B, MYBL2, TCOF1, USP39, PSAT1, BOD1, PPM1G, EBNA1BP2, SCD, SMARCA4, HDGF, MED16, TIMM13, RNF216, TACC3, EIF5, CENPM, SURF6, FAM168B, MRPS25, MCM3, CCNE1, GOT2,
CENPF, ACOT7, CPA4, MEPCE, CLTB, SUMO2, SET, ETS2, RBM3, MRGBP, RRP1B, LONP1, GLO1, HDLBP, DDX54, RTF2, MRFAP1, POLR1A, RPN1, SMG9, CMSS1, LRRC37B, KRT10, ADGRG1, PKM,
BUB3, ARPC2, DNAJC8, JPT2, PRELID1, CDK4, CDC123, HSPBP1, EIF5AL1, SPAG5, SUV39H1, POLD2, SKA1, SRFBP1, RAB43, DHRS2, FUS, IFRD2, ALDH9A1, MN1, PTDSS1, MFSD2B, MLLT11, OSGEP, FTSJ1,
DTYMK, SLC1A5, EFTUD2, PRMT2IP, SLC7A11, ACOD1, WDR18, RRP36, SSU72, NOC2L, BID, UBA1, ARPC1A, PHF19, GTF3C5, PA2G4, PMF1-BGLAP, SMAD7, SLC5A6, MYEOV, ERAL1, ARF1

Link: https://pubchem.ncbi.nlm.nih.gov/compound/10158668
